# Dutasteride

Organism: Homo sapiens
Source: Enrichr library LINCS L1000 Chem Pert Consensus Sigs
Set type: genes differentially expressed after treatment with a drug or compound
Resource: https://maayanlab.cloud/sigcom-lincs/#/Download

Up-regulated or higher (245):
PNN, AKR7A2, ATP8A1, IGFBP4, CD1E, MARCKS, ADAMTS1, SCGB2A1, SPR, JCHAIN, IFI16, COL15A1, BCL11A, NELL2, TMPRSS3, KRT23, TFAP2C, RTN4, CHN2, BAZ1A, CYBA, MAP7, RPL39L, MAP3K5, PPOX,
CCL19, PTGS2, CLGN, RDH11, ASRGL1, MMP3, CD8A, CD27, PBK, QPRT, GREB1, RGS4, SERPINB5, ASAP2, TGFBI, IKZF1, BHLHE41, PKIA, TRAF3, XPO7, SLC38A2, ST6GALNAC5, SOX9, HSPA8, VAMP1,
LEF1, ARNT2, ST6GALNAC2, EXO1, TSPYL5, CD200, RARRES1, NUP50, TBC1D31, PARP8, ACKR1, DCT, LAMP3, MT1M, BID, DAXX, CDH1, IRAK1, CIAPIN1, MMP7, CPVL, LXN, GFOD1, CHGB, NPY,
EPHB6, FGR, SST, SERPINA3, PLAT, A2M, MFHAS1, IGFBP5, BTN3A2, TRIM29, NUP62CL, CXADR, ADCY1, NDC80, COL6A3, ECT2, ACAT2, NPTX2, CSGALNACT1, ITGAE, NTS, RTN1, GNG11, FBXO21, SOX10,
GOLT1B, GALC, DHCR24, GOLGA8A, CCL21, RGS5, SHC1, C3, CD36, DNAJA3, CXCL9, CXCL5, TBC1D4, MYLK, PLXNC1, FKBP4, SLCO4C1, NCAPG, PRKCA, EIF5, CARMIL1, ALDH1A2, FUBP1, FGF13, SPON1,
ADA2, KRT14, HMGA1, HLA-DMB, EFHD2, RAPGEF5, E2F2, DPYD, TFPI2, NKX3-1, BCAM, POLG2, AGTR1, LSM5, CELSR2, AMDHD2, SERPINA1, ECHDC1, ASPM, BRCA1, DSG1, SCGB1D2, COL7A1, PLAAT4, DMTF1,
SPON2, CDH2, STC1, MET, LYZ, HDAC4, PNMA8A, SNX10, ACYP1, CHPT1, STEAP1B, TAX1BP3, PLK1, EDNRB, STMN2, ST3GAL6, IL13RA2, HSPH1, P2RX5, SLC25A14, SLPI, PTGDS, CXCL6, CA2, NRIP1,
CD40, TCF7, MLPH, TM4SF1, CYP4F3, IGF1, RCBTB2, TFF3, PHIP, COL6A2, MSMB, KLRK1, AHNAK, NRGN, FYB1, MTIF2, ITGB1BP1, RELN, SLC39A8, ABCC4, SNAP25, RND3, KLF5, SYT1, SOSTDC1,
SEL1L, SGK1, SFRP1, SLC6A15, ROPN1B, CCK, XK, QPCT, DNAJC12, KRT17, TBL1XR1, WT1, KRT15, SCUBE2, STEAP1, EPHX2, CCP110, S100P, GNAQ, TARBP1, LAP3, CXCL12, KRT19, LUM, CXCL1,
RET, TBX3, ATP6V1D, TMT1A, HOXC6, POU2AF1, MUC2, PRSS3, LSM8, PICALM, NUDT9, TFF1, FCGBP, AMIGO2, NTRK2, KRT5, FZD6, FADS1, CD3G, SNAI2

Down-regulated or lower (249):
ACKR3, ACLY, ACTA1, ACTC1, ADAM9, AGPAT2, AK4, ALDH3A2, ALPK3, AMOTL2, ANXA2, APBB2, AREG, ARMCX3, ARPP19, ASAP3, ASPN, ATF3, ATP1A2, BHMT2, BIN1, BMP4, BSG, C2CD2, CA12,
CALR, CAPG, CCDC6, CCL20, CCL4, CCNA1, CCND2, CD163, CD9, CD99, CDKN2A, CEACAM6, CERS2, CHRNA1, CIAO3, CITED2, CKB, CKM, CKMT2, CLDN4, CLU, COMT, COX5B, COX7A1, COX7A2,
CPD, CRK, CSRP1, CSRP3, CUEDC1, CXCL2, CYB5A, CYFIP1, CYP4B1, DCUN1D4, DDX3Y, DEPP1, DHDDS, DMPK, DPEP1, DUSP1, DUSP2, DUSP5, DYNC1I2, DYRK3, ECM1, EDN1, EFEMP1, EFNB2, EHD2,
EHD4, EIF1AY, ELN, EMP1, EMP3, ENPP4, EPHX1, EPS8L2, EYA2, F13A1, F2R, F3, F8, FABP7, FAM107A, FAM3C, FBN2, FEM1C, FEZ1, FGF1, FHL1, FOXO1, FXYD6, GADD45B, GALNT7,
GAPDH, GATM, GDPD5, GFAP, GNAS, GOLIM4, GPC4, HBB, HILPDA, HOPX, HOXB2, HPGD, HSPB1, HSPB7, IDH2, IFI6, IFITM3, IGLL1, IMPA2, ISG15, ISLR, JUNB, KCTD5, KDM5D, KIF3B,
KLF2, KLF9, KLHL41, LHFPL6, LIMA1, LIMCH1, LPL, LRBA, LRRC15, LSM1, LYPLA1, MAFF, MB, MEF2C, MFAP5, MKNK1, MN1, MS4A4A, MS4A6A, MYBPC1, MYL1, MYL12A, MYL2, MYO6, MYOZ1,
NAT1, NCF4, NFAT5, NFATC3, NFKB2, NFKBIA, NLRP2, NNAT, NPEPL1, NPR3, NQO1, NR1D2, NUPR1, NXN, OGFOD1, OLFML3, OPTN, PDGFC, PDLIM5, PDP1, PDZD2, PER1, PFKP, PHYH, PIK3R1,
PKM, PLEKHB1, PLEKHF1, PLIN3, PMP2, PNMA2, POLR2L, PRKCH, PRSS8, PSMD10, RAB11A, RAB11FIP1, RCAN2, RHBDF1, RHOB, RHOC, RNASE1, RPS4Y1, RRAS, SAR1B, SCARB2, SDC3, SDC4, SEL1L3, SELENOP,
SEMA4C, SERHL2, SERPINB2, SERTAD3, SESN1, SGCB, SIX1, SIX2, SLN, SOX11, SPIN1, SPINK1, SRPX2, SSBP2, SUCLA2, SUPV3L1, SYNC, SYT11, TAGLN2, THBS1, THBS4, TIMM17A, TIMM22, TIMP3, TMBIM1,
TMEM131, TMOD3, TNFSF10, TNNC1, TNNC2, TNNI2, TNS3, TSC22D3, TTN, TUBB3, TUFT1, TWIST1, TXNDC9, UBL3, UCHL1, USP8, VAMP8, VSIG4, WASHC4, YTHDF1, ZBTB16, ZMAT3, ZNF264, ZNF430
